Organism: Homo sapiens
Source: Harmonizome dataset LINCS L1000 CMAP CRISPR Knockout Consensus Signatures
Set type: gene perturbation
Association: gene-gene associations by differential expression of gene A following perturbation of gene B
Measurement: gene expression by L1000 assay

Increased expression (249):
RPS4Y1, SELENOP, TXNDC9, DCK, POLE2, RPA3, MAP7, EIF1AY, GSTA4, KDM5D, CHKB, TMEM106C, ATF1, ADK, CXCL14, SKIC8, SDC2, FGFR3, AKR1C2, PEX2, CDKN3, CRIP2, TMEM126B, HBB, PSMA6,
ITGAE, DYNLT1, AKR1C1, TSPAN13, AKR1C3, RACGAP1, RPL39L, IMPA2, SPTSSA, PLEKHF2, PSMD10, GNG10, TGFB3, ARID4A, MED28, GEMIN2, FRZB, LPAR1, ELN, EAPP, NINJ2, RARRES2, ASF1A, ADI1, PCP4,
SPRED2, PEX3, EEF1E1, XPO7, POLB, CCNB2, SFTPA2, SPTAN1, COPS4, COMMD8, LSM2, ENPP2, SPON1, CXCL9, CAPZA2, ECI2, FCER1A, SOCS5, PER3, GLO1, PHTF2, GGH, FAM162A, AKR7A2, CHN2,
MED21, PDGFC, ITGB3BP, PRDX4, HMGB3, NDUFB6, CRLF1, SFTPB, SSX2IP, METTL5, NPY, ACAT2, TMT1A, SUMO3, HIGD1A, BTG3, PSMA2, NUDT6, TMEM38B, CETN2, CD320, GTF2A2, VBP1, MLF1, MPC2,
SELENOF, RCN2, TPSAB1, CDK1, CPVL, COBLL1, DLEU1, NFATC3, PAK1IP1, SUMO1, VCAM1, SERPINI1, ODC1, SDHAF3, MRPL42, REEP1, CCNA2, MSMO1, BAG2, ADH5, SLC15A2, BMI1, CEL, BCAT2, PRKRA,
PPP2R3C, CRYL1, HINT1, SNRPG, SEPTIN10, HADHA, RNASE1, PTTG1, LSM3, RBX1, HS2ST1, NMU, PDCD10, TMEM267, PBK, AMD1, NXN, CPB1, LEPR, SPRY1, ADIRF, ANPEP, CCL19, CRYZ, RPS5,
PSMA3, COMMD10, CNOT8, PCK1, TMEM14B, SAMSN1, CTNNAL1, NHS, TSPAN6, INSIG1, SLC37A4, HOPX, MAD2L1, PRDX2, LGR4, CCNE2, ENO1, COLEC12, AIMP1, GNAO1, MOCS2, PPA2, PLK1, STOML2, SKP1,
DCXR, CMC2, ARL3, CRADD, ORC4, SAR1B, FASN, CKS1B, TAF9B, PAM16, GET1, COX7B, NPR3, SEC23A, SNRPB, DNAJC12, PXMP2, CDCA4, OTULINL, PTMS, UAP1, CDKN2C, SFTPC, ITGBL1, CIT,
TFPI, SFTPD, NXT1, RCHY1, AURKA, KIF1B, MPC1, SC5D, FAM30A, GLUD2, PLS1, AHR, CLEC3B, FASTKD3, MECOM, BARD1, CDC20, PRIM1, ALDH3A2, GOLT1B, GNAS, C1D, EML4, COMP, PPAT,
CPE, ATG5, NIF3L1, SERPINF1, UNC13B, SGMS1, COL4A3, PIGC, RANBP1, PTGER3, SKP2, EAF2, TIMP3, PAICS, YME1L1, LSM6, NREP, GUCY1B1, ZCCHC10, RPL26L1, NDUFS4, DHCR24, NVL, HDAC2

Decreased expression (249):
XIC IKBKE SCGB2A2 KRT23 PLK2 CDKN1A CXCL8 SFRP1 CXCL5 AKAP12 KLK10 EIF5A ABLIM1 RELB MMP7 GABRP TCN1 IRS2 PDZK1IP1 TFF1 HSPH1 NTRK2 GOLGA8A NRCAM CX3CR1
CRABP1 CRYAB PLAUR SCGB1D2 S100A7 GOLGA8H FNDC3B SCPEP1 PLAAT3 BMP2 BMP4 HSPA1A RRAGD MTUS1 WDR7 DKK1 SCGB2A1 PIP PTPRE TNFAIP2 ELF1 ELMO1 MT1X STC2 STC1
AMIGO2 TNFAIP3 SNCA SMC1A EIF6 H2BC5 KRT14 TNFSF10 CHAC1 IER5 RCAN1 VNN1 CCNA1 MFAP3L GSDME SIRPA ANO1 PI3 H2BC12 CCN2 AKR1B10 IGF1R ANKRD11 KRT81 MME
KRT7 GPRC5B TNFRSF10B MYBPC1 RASSF2 SQSTM1 LIPG TGFA EDN3 EGR1 NEAT1 FOSB H2AC6 SLC7A7 DST ANXA1 SPINK1 AZGP1 INSR NCOA3 RGS4 KLF2 SOX10 ZNF91 SERPINB2
PXDN ADM BRD2 GPRC5A HMGCS2 GPM6B MLPH PFKFB3 CFD SLC67A1 IER2 CXCL1 OFD1 HAL EIF2S3 RAP2B SERPINB5 IGF2BP3 MVP TBX3 RTCA CST1 METRN RND3 EHD3
GUCY2C PODXL MIA MUC5B FOXO1 PITX3 PADI2 DNAJB2 MPO CDK5RAP3 ACTG2 IFI27 PSAP FABP7 SLC12A2 HOMER3 AZU1 BBX CEBPB DDR2 OXTR LGALS3BP IFI16 BAG3 FILIP1L
TFF3 MACF1 DOCK9 GPR137B SYNM CSRP2 HMOX1 OPTN SERPINB8 MCM2 EEF1A2 USP47 CARD10 RAB15 KCNJ16 DHRS2 ELF5 PCDH9 TRIM29 ISG20 LRP4 USP9X PABPC4 SPRR3 NES
FBP1 LAMP1 ITGA3 ALCAM PNMA8A MAPRE2 IER3 MAGED2 NFAT5 NLRP2 LAMC2 KLK11 BHLHE41 EPHA2 SMAD3 HEATR1 LYST ERAP2 GRN TPM2 CYP27B1 PIK3CD PBX3 GABARAPL1 FOXE1
MAFB NCAM1 MAFF GADD45B TRAF3IP2 THPO AKT3 DDX42 MICAL2 PDE8B WARS1 NT5E SLC2A10 TNIP1 ROPN1B FHL2 CYP24A1 NARS1 RFTN1 ZRSR2 RARRES1 TM4SF4 DGKZ ELAPOR1 TFF2
CCND3 BTG1 ELANE ZFP36 CREB3L2 PRAME IL32 NRXN3 GOLGB1 SGK1 ASS1 TSHR NTS HOMER1 OLFML2A PIM1 TRANK1 TLE4 FXYD5 P4HA2 PNMA2 TPP1 PLAU COPG1

Set: NICN1
nicolin 1, tubulin polyglutamylase complex subunit (NCBI Entrez Gene Database, 84276)
Link: https://ncbi.nlm.nih.gov/gene/84276
